Organism: Homo sapiens
Source: CM4AI KOLF21J CRISPRi Gene Perturbation Atlas, Harmonizome

Up-regulated genes (258):
DEFB121, RDH13, TMEM100, OXCT2, RBM24, CPLX4, ST8SIA4, MAP3K19, LITAFD, MSANTD1, SLC2A9, RLBP1, ZMYND10, SAMD14, KISS1, LLPH, FHL3, MROH9, ERVV-1, PCDHGB5, TLR4, C3AR1, OR3A1, HSD11B1, PLA2G2C,
FSCN2, CEP152, NXNL2, ERLIN2, PLA2G4B, RORA, FAM216B, SMPD1, KRTAP4-9, KLC2, EXOC3L1, FRG2C, SERTM2, MAEL, HAS1, NSG2, SLC22A8, TMCO2, ART4, RIOK2, METAP1, SERPIND1, SCRT2, IL9R, FBXO40,
PCDHGC3, ZFP92, GNRHR, SLC31A2, EGF, PRL, HBE1, TMPPE, LPA, DCLK2, GCNA, APOF, CD300A, NFILZ, RPP25L, SLC22A4, MS4A4A, TEX38, ZIC4, AKAP8, UPK3B, RASL10B, SEMA7A, PLN, PTGS1,
EQTN, HPDL, DLK2, ACTC1, SMIM43, REL, TCAP, LY96, TSPO, PDXK, D2HGDH, TF, SLC47A2, SRM, SPMIP10, OR6B1, SLC48A1, LYZL1, EOGT, DRD3, PCDHA7, SHISA3, SLC17A6, FAM221B, WNT9B,
DEFB134, ADAM2, CHD5, KLK7, GOLGA6A, RAET1E, PCDHA6, TRAF3IP3, GBP6, GSG1L2, PSD2, SAMD5, NEBL, LRP2BP, XPNPEP2, GPR20, DLX1, CLRN1, CTDP1, PCDHB9, LUZP1, ANKRD55, NOL4, ELP4, APC2,
AMN, LPAR5, CFAP61, GRIN3A, CPB2, LCN2, SPATA25, DLK1, OOSP3, TBC1D3I, G6PC1, EIF4EBP2, FAM181B, DMRT1, SLC6A18, CD36, TBXT, ANKRD33, C1D, HORMAD1, PPP1R3G, SCN2A, NRG2, TAS2R13, NRIP2,
SELPLG, ATG9B, FGF7, FGF18, TGM1, RFPL2, CMPK2, MASP2, HOMEZ, GALNT15, CPLX3, LRRC4, GDPD3, TNFSF15, ZNF324, GOLGA6B, B3GALT2, LILRB5, WFDC6, ITIH2, BTNL2, PLVAP, ZEB2, PCDHGC5, CREB3L3,
DIDO1, PCDHA2, RALY, GRIA2, RNF115, SOSTDC1, AOC3, VSIR, NUPR1, OR52N2, BLNK, HTD2, KLLN, LRRK2, H2AC1, HTR3C, ANKFN1, PLCXD3, CTSS, LRRD1, TPM4, RNF113B, IL22RA1, ZNF276, YIPF7,
OR10A6, MDGA1, LRRC36, CYP3A7, KRT3, SLC5A1, GABRD, LTF, UGT1A8, OBSL1, PTH1R, OOSP2, CLIP4, CARD18, STX11, TDRD10, PRR29, EPGN, OTOF, TNFRSF6B, CSTA, NIM1K, SFTPD, GDPGP1, LY6G6C,
SLC36A2, TTC9B, MEIOB, PMIS2, PCDHAC1, FIBIN, SH2D7, OR52A1, ARHGDIA, TTLL8, SDS, PLIN4, MEPE, IL11RA, CRYL1, SLC26A4, IL10RA, BTNL9, COX7B2, PBOV1, NUTM1, CTAGE9, WNT3A, H2AC12, CCNO,
FGF13, CD8A, ITGA10, COXFA4L3, MISP, ZNF446, CIMAP1D, HHIPL2

Silenced gene: ZNF491
